Gene set: Isocorydine_NCI-H2122
Species: Homo sapiens
Database: Harmonizome dataset Tahoe Therapeutics Tahoe 100M Perturbation Atlas
Description: Isocorydine perturbation in NCI-H2122 cell line (Tahoe Therapeutics)
Set type: drug perturbation
Association: gene-drug perturbation associations by differential expression of gene following drug perturbation
Measurement: gene expression by RNA-seq

Increased expression (100):
EFNA5, SAMD4A, IGF2, SERPINE1, FNDC3B, DSCAM, HNRNPA2B1, LAMB3, POLR2A, NAV2, RABGEF1, SAMD9, FLNB, SPTBN1, MDM2, HOOK2, RSAD2, RAB7A, DDX60, MAST4, MGAT5, KYNU, RUNX1, ITGA2, WAC,
ABL2, GAPDH, LAMC2, ROBO2, IFIT3, NFKB1, SPAG9, ASPH, TXNRD1, OASL, ROBO1, USP53, ISG20, ERN1, NEDD4L, MCTP1, EGFR, NUFIP2, FMNL2, USP9X, CALM2, SEPTIN9, TJP1, ANXA1, GOLGA4,
AKAP12, NAMPT, DTNA, SRPK1, SETD2, ELL2, OGA, PSME4, MAP3K2, PDE10A, PLEC, WDR45B, FHIP1A, ERC2, PAN3, MAP2K4, WSB1, PABPC1, CEMIP, FLNA, BASP1, MINDY2, ATP2B1, BRWD3, STK17A,
PRPF8, ACIN1, GNPDA1, HIF1A, ELOF1, ZEB1, SLC7A11, TRIO, PPARD, MFF, CDH13, LCOR, MAFK, HILPDA, PHF3, FBXL13, KCNH8, CDCP1, MEMO1, GLS2, TNKS2, KRT17, PPP2R2C, PHLDA1, HDAC9

Decreased expression (100):
- BACE2 (beta-secretase 2)
- MMAB (metabolism of cobalamin associated B)
- MUC16 (mucin 16, cell surface associated)
- ESYT2 (extended synaptotagmin 2)
- AGAP1 (ArfGAP with GTPase domain, ankyrin repeat and PH domain 1)
- ATOSA (atos homolog A)
- LGALS3 (galectin 3)
- PITPNC1 (phosphatidylinositol transfer protein cytoplasmic 1)
- PELI1 (pellino E3 ubiquitin protein ligase 1)
- LMO7 (LIM domain 7)
- IGFBP3 (insulin like growth factor binding protein 3)
- GRB10 (growth factor receptor bound protein 10)
- PDE4D (phosphodiesterase 4D)
- GPC6 (glypican 6)
- ERO1A (endoplasmic reticulum oxidoreductase 1 alpha)
- SVIL (supervillin)
- GPCPD1 (glycerophosphocholine phosphodiesterase 1)
- GPRC5A (G protein-coupled receptor class C group 5 member A)
- SCD (stearoyl-CoA desaturase)
- EPS8 (EGFR pathway substrate 8, signaling adaptor)
- RAB8B (RAB8B, member RAS oncogene family)
- PTPRM (protein tyrosine phosphatase receptor type M)
- TAOK3 (TAO kinase 3)
- LIMCH1 (LIM and calponin homology domains 1)
- SLC7A2 (solute carrier family 7 member 2)
- ERBIN (erbb2 interacting protein)
- SRPK2 (SRSF protein kinase 2)
- SYNE2 (spectrin repeat containing nuclear envelope protein 2)
- OSBPL10 (oxysterol binding protein like 10)
- JUP (junction plakoglobin)
- DST (dystonin)
- MBOAT2 (membrane bound glycerophospholipid O-acyltransferase 2)
- SMOC1 (SPARC related modular calcium binding 1)
- TNIK (TRAF2 and NCK interacting kinase)
- GNAQ (G protein subunit alpha q)
- IGF1R (insulin like growth factor 1 receptor)
- FN1 (fibronectin 1)
- OSMR (oncostatin M receptor)
- HSP90AA1 (heat shock protein 90 alpha family class A member 1)
- SLMAP (sarcolemma associated protein)
- AK1 (adenylate kinase 1)
- RALA (RAS like proto-oncogene A)
- FMN1 (formin 1)
- NEK7 (NIMA related kinase 7)
- MYO5B (myosin VB)
- BRIP1 (BRCA1 interacting DNA helicase 1)
- FDPS (farnesyl diphosphate synthase)
- TMOD3 (tropomodulin 3)
- CSNK1A1 (casein kinase 1 alpha 1)
- ATP2B4 (ATPase plasma membrane Ca2+ transporting 4)
- LDLR (low density lipoprotein receptor)
- ARID4B (AT-rich interaction domain 4B)
- ETV6 (ETS variant transcription factor 6)
- FOXO1 (forkhead box O1)
- CD55 (CD55 molecule (Cromer blood group))
- EXOC4 (exocyst complex component 4)
- SND1 (staphylococcal nuclease and tudor domain containing 1)
- UBE2R2 (ubiquitin conjugating enzyme E2 R2)
- CDK14 (cyclin dependent kinase 14)
- IQGAP1 (IQ motif containing GTPase activating protein 1)
- STEAP4 (STEAP4 metalloreductase)
- KMT2C (lysine methyltransferase 2C)
- NPSR1 (neuropeptide S receptor 1)
- ITPRID2 (ITPR interacting domain containing 2)
- SERPINE2 (serpin family E member 2)
- CATSPERB (catsper channel auxiliary subunit beta)
- SMCHD1 (structural maintenance of chromosomes flexible hinge domain containing 1)
- HMGCS1 (3-hydroxy-3-methylglutaryl-CoA synthase 1)
- SMURF1 (SMAD specific E3 ubiquitin protein ligase 1)
- PDE3A (phosphodiesterase 3A)
- VGF (VGF nerve growth factor inducible)
- EZR (ezrin)
- CXXC1 (CXXC finger protein 1)
- CD2AP (CD2 associated protein)
- SLC12A2 (solute carrier family 12 member 2)
- CNKSR3 (CNKSR family member 3)
- CTNNA1 (catenin alpha 1)
- HSP90B1 (heat shock protein 90 beta family member 1)
- TOP1 (DNA topoisomerase I)
- PLAU (plasminogen activator, urokinase)
- TACC2 (transforming acidic coiled-coil containing protein 2)
- ARHGAP26 (Rho GTPase activating protein 26)
- PTPN13 (protein tyrosine phosphatase non-receptor type 13)
- CUX1 (cut like homeobox 1)
- GARS1 (glycyl-tRNA synthetase 1)
- MKLN1 (muskelin 1)
- NBEAL1 (neurobeachin like 1)
- NAV1 (neuron navigator 1)
- SH3PXD2A (SH3 and PX domains 2A)
- IGFBP5 (insulin like growth factor binding protein 5)
- IMMP2L (inner mitochondrial membrane peptidase subunit 2)
- RCOR1 (REST corepressor 1)
- EPSTI1 (epithelial stromal interaction 1)
- PAG1 (phosphoprotein membrane anchor with glycosphingolipid microdomains 1)
- GBE1 (1,4-alpha-glucan branching enzyme 1)
- BZW1 (basic leucine zipper and W2 domains 1)
- WASL (WASP like actin nucleation promoting factor)
- PTEN (phosphatase and tensin homolog)
- NPC1 (NPC intracellular cholesterol transporter 1)
- CMIP (c-Maf inducing protein)
